Organism: Homo sapiens
Source: Enrichr library LINCS L1000 Chem Pert
Set type: genes differentially expressed after treatment with a drug or compound
Resource: https://clue.io/

Up-regulated or higher (49):
CYP3A43 CLDN7 RMC1 AVP CAPNS1 IPPK ARHGAP35 NTRK2 ATP6V0A2 GNL3L DPY19L4 ARL4C KLHL27 BCS1L DIMT1 HEMK1 ANKRD36BP2 PLA2G2E BABAM2 ATRX ATXN7L1 ZNF821 GOLGB1 ASMT ADAMTS2
CAPRIN1 ERVMER34-1 COL18A1 CSNK1A1 CASP6 ACKR4 ATP6V1C1 BAIAP2 IFT81 LAGE3 IFNA2 ZNF862 COMT CPNE6 SLC35A1 PDIA5 ZNF468 KIAA0753 GCAT DNAH3 CEP85 EID1 CYP2A7 CHKA

Down-regulated or lower (68):
- CDK13 (cyclin dependent kinase 13)
- OGT (O-linked N-acetylglucosamine (GlcNAc) transferase)
- IGFBP1 (insulin like growth factor binding protein 1)
- DECR2 (2,4-dienoyl-CoA reductase 2)
- KAT7 (lysine acetyltransferase 7)
- CLU (clusterin)
- LIMCH1 (LIM and calponin homology domains 1)
- ST3GAL6 (ST3 beta-galactoside alpha-2,3-sialyltransferase 6)
- CABIN1 (calcineurin binding protein 1)
- PPIA (peptidylprolyl isomerase A)
- COPZ1 (coat protein complex I subunit zeta 1)
- KDR (kinase insert domain receptor)
- IGF2R (insulin like growth factor 2 receptor)
- ETS1 (ETS proto-oncogene 1, transcription factor)
- PTPRJ (protein tyrosine phosphatase receptor type J)
- GABPB1 (GA binding protein transcription factor subunit beta 1)
- ATP2B3 (ATPase plasma membrane Ca2+ transporting 3)
- IGFBP2 (insulin like growth factor binding protein 2)
- COPS8 (COP9 signalosome subunit 8)
- PRY (PTPN13 like Y-linked)
- ACAD8 (acyl-CoA dehydrogenase family member 8)
- ZKSCAN4 (zinc finger with KRAB and SCAN domains 4)
- PMP22 (peripheral myelin protein 22)
- PPFIBP2 (PPFIB scaffold protein 2)
- NR2F6 (nuclear receptor subfamily 2 group F member 6)
- PRDM16 (PR/SET domain 16)
- ABCF2 (ATP binding cassette subfamily F member 2)
- CYCS (cytochrome c, somatic)
- KHDRBS3 (KH RNA binding domain containing, signal transduction associated 3)
- ADRA1A (adrenoceptor alpha 1A)
- BRD3OS (BRD3 opposite strand)
- TBC1D1 (TBC1 domain family member 1)
- KYAT3 (kynurenine aminotransferase 3)
- ITSN2 (intersectin 2)
- DDX28 (DEAD-box helicase 28)
- GMFB (glia maturation factor beta)
- HMOX1 (heme oxygenase 1)
- PNLIPRP2 (pancreatic lipase related protein 2 (gene/pseudogene))
- WASHC3 (WASH complex subunit 3)
- ANGPT2 (angiopoietin 2)
- MIA2 (MIA SH3 domain ER export factor 2)
- IKZF1 (IKAROS family zinc finger 1)
- PUS7L (pseudouridine synthase 7 like)
- OR10J1 (olfactory receptor family 10 subfamily J member 1)
- TNFAIP8 (TNF alpha induced protein 8)
- CEP68 (centrosomal protein 68)
- RARB (retinoic acid receptor beta)
- TRAM2 (translocation associated membrane protein 2)
- PDE4DIP (phosphodiesterase 4D interacting protein)
- TCF12 (transcription factor 12)
- PDIA6 (protein disulfide isomerase family A member 6)
- TCFL5 (transcription factor like 5)
- SLC27A3 (solute carrier family 27 member 3)
- RFX1 (regulatory factor X1)
- PLP2 (proteolipid protein 2)
- ENSA (endosulfine alpha)
- CACNA1I (calcium voltage-gated channel subunit alpha1 I)
- PMPCA (peptidase, mitochondrial processing subunit alpha)
- NRG1 (neuregulin 1)
- EPS8 (EGFR pathway substrate 8, signaling adaptor)
- NCAPD2 (non-SMC condensin I complex subunit D2)
- ATG9A (autophagy related 9A)
- NOP14-AS1 (NOP14 antisense RNA 1)
- ITGB3 (integrin subunit beta 3)
- PPP1R14B (protein phosphatase 1 regulatory inhibitor subunit 14B)
- KRIT1 (KRIT1 ankyrin repeat containing)
- COPS7B (COP9 signalosome subunit 7B)
- NPBWR2 (neuropeptides B and W receptor 2)

Set: CPC002 HCC515 24H-sc-68376-10.0
